# CCAR1 (DataSet_04_064)

Organism: Homo sapiens
Source: KnockTF
Method: differential expression after knockdown or knockout of a transcription factor or cofactor; direction is not given

Most changed genes, in the source's order (500):
EPB41L4A, ZFP91-CNTF, CNTN5, DUOX2, ADAM28, MAGED4, RUNX3, LRP2, DTX4, SLC16A10, MCTP1, DMGDH, BACE2, APOC2, LIF, COL10A1, GBP4, ATP1A2, TNC, SYNE1, CLIP4, CCNB3, DOCK5, NKD1, ENPP1,
NPY1R, FSTL4, NLRC5, LAMC3, ZDHHC15, UBASH3B, PALM2AKAP2, UST, TNFRSF6B, ZNF556, EYA4, TMSB15B, SLC7A7, LIAT1, HES2, TNS3, CCDC154, GABRG2, ARHGEF26, MTTP, PLA2G2C, FSCN3, MARVELD3, JAML, CD101,
FRMD1, RRAGD, ARHGEF10L, RELB, ALDH1L1, DRD2, SH2B2, TYMP, GGT5, GHRL, FRMD6, CACNA1A, SORL1, ABCA9, SLC4A5, CD274, ITGA6, TSHZ3, ADCY10, TNFSF12, CTNNA2, TRIM73, TBC1D3B, SLFN13, KCNMA1,
MN1, CXXC1P1, LOC93432, PSORS1C1, TMPRSS15, C1orf21, FBLIM1, LRAT, SP5, HAS1, GUCY2D, DDX60, APP, ELF3, LRRN2, IGFBP3, ABCC13, ZNF22-AS1, CAMK2N2, DCN, ESR1, PPP4R4, CHRM3, PRAM1, SGCB,
OR51E2, CSDC2, CACNB4, SLIT1, THSD4, SIRPB2, IRGM, EID3, ZFP42, CD79B, NKAIN1, ANO1, FAM41C, TG, ANO2, CCL2, EDA2R, SBK1, ALPL, DUSP6, ZNF541, CBLN1, TRPV5, RAB37, LRRC24,
KCNG1, COL16A1, RNF125, FGD4, CLVS2, FARP1, PKD1L1, PDE9A, CSPG4, ZNF793, GGN, CELA2B, RASSF8, ITGA7, AIM2, CHD5, ZFP37, SLC2A6, B3GNT3, SRCIN1, NFASC, NPHS1, LY6G5C, ARC, RASGRF2,
APC2, SOX13, NLRP7, C2orf78, ADAM32, KNDC1, NEU4, COL3A1, LOC100294362, ADAT3, SLC25A34, LOC100128398, ZNF837, FER1L4, FGL1, PIPOX, CIMAP1D, FBXO15, SGCG, LIPA, SLC6A12, RSAD2, MYBPC3, LRIG1, DNAH12,
SLCO3A1, SH2D1A, PRSS38, ZDBF2, LGI4, OTOP2, CLIP3, CILP2, LINC03124, DGKG, ARG1, TNFSF10, GZMB, ASB16, NOX5, ZNF578, GEM, HSPA12A, RASSF6, ZFP2, PLEKHB1, PADI4, NR4A3, GALNT17, CLUL1,
ARTN, LRRC25, BAIAP2L2, THBS4, HDC, SCN3B, MAP7D2, MYT1, SYCE1L, TNFRSF25, GARIN5A, XCL1, PLPP3, SPOCK2, FEV, CEND1, LRRC7, RBMS1, UBTD2, HR, C12orf75, JPH4, TRIM67, FBXO36, MASP1,
PARP10, RAB25, HSPB8, PNOC, GUCY1B2, CELP, CCDC85B, SCNN1D, CT47B1, PCYT1B, C1QTNF6, MASP2, SLC9A7, ZNF516, ST8SIA5, CRISPLD2, LDB3, KCNMB4, PCNX2, CYP2U1, TTN, ZBTB8A, IGFN1, ZC3H11D, PHOSPHO1,
GPR4, PDE6G, PAX5, GPX3, RFPL4A, DPYSL4, STK31, SAMD11, YWHAH-AS1, PCBP3, CCL25, ALS2CL, MAP4K1, FAIM2, HPN, MUC4, TEKT3, GRHL3, AMIGO3, RNASE4, KCP, TMEFF1, PIGY, MDGA1, ABCB11,
EYS, PGAP1, ASCL2, ARHGEF9, AKAP13, NME1-NME2, EFS, ANKFN1, COL28A1, ZFR2, ITIH4, SNCB, PBX1, ZNF521, CEACAM21, RPH3A, SLC16A6, OTOF, ACOT2, ALCAM, NKPD1, CRIPTO, FOXD4, CYP3A5, ITGB2,
VGF, CELF6, GPX5, CGB2, GPR183, RELL1, ISG20, MIA, CHRNA2, ACSL5, GBX2, CAPS2, TGFBI, ALPK3, SUSD2, DLGAP3, EGR2, ISX, SECTM1, PRR7, S100A2, NCF4, CRTC1, TNFSF13, GJB7,
ANKRD33, KCNE1, COL4A6, ODAD3, ARHGAP23, CACNA1F, FAM81B, SSC5D, OLAH, RUNX1T1, NTS, APOL3, SHC2, FOXD3, FAM107B, TPRXL, GJA4, PMFBP1, MYBPHL, CGN, CASP4, RNASE6, TTC22, SEMA3G, RASGRF1,
SLC6A4, ALDH8A1, XPNPEP2, PRRG3, ERN2, AMN, TMEM130, DLGAP1, PTGER4, DRC3, SLC26A9, RTKN2, KCNK4, CACNA1E, FCGR3A, NFAM1, PCDHGC3, PCDHGA8, H2AB3, PLA2G4C, GTF2IRD2, SHBG, SYS1-DBNDD2, SCRT1, LGALS3BP,
TEX12, TRAF1, RNASE1, CDH8, DDTL, SH3TC1, ZNF628, CALB1, DNAJC25-GNG10, PLEKHA6, DNAAF8, TMEM207, NXF3, MSH4, ARHGAP10, CRB3, CMTM5, RIMBP3, FBXL17, IFFO2, PLCB4, CYRIA, VCAN, TRIM9, B3GNT6,
GPR20, MEIS3, ZNF491, IGSF9, TRERF1, SERPINB5, LGALS4, LAMP3, PLEK, CPA4, ZSWIM5, HSD17B13, HES7, HLA-B, CUEDC1, CCDC102B, NECTIN1, SIGLEC9, EPHA2, SPDYA, ZNF439, OR2T12, HTR1D, NPW, BSN,
CPLX1, SLC35E4, WFS1, HPCA, IL17B, LCN2, LIMS3, LMNA, IFI6, C20orf144, CGREF1, EGR3, C8G, TMEM40, TFAP2E, MMEL1, ZNF573, CIMIP2B, KLRF1, GAA, DDX4, ZNF461, CCL5, RUNDC3A, MRPL30,
COL5A3, FGD1, SH3D19, KLF12, MMP24, SH3BP4, BMAL1, ADAMTS17, TNFRSF11A, NUP210L, GOLGA7B, LRRC36, PIGR, FHIP1A, C2, KRT2, HEPHL1, PCLO, CYP4F3, OCLN, CATSPERG, ARSD, GRIK1, MYO15A, DRD4,
SCRT2, INHA, FES, HDAC9, TXNDC2, MAPK8IP2, INCA1, KCTD19, HFM1, HAPLN2, NACAD, NLRP4, SEMA4D, CT45A1, FAM138D, PPL, CHST3, BMP6, SLC24A2, SLC30A2, SLAMF6, XIRP2, FBLN2, PI16, FBXO24
